Gene list: LJP006 HA1E 24H-saracatinib-3.33
Species: Homo sapiens
Database: Enrichr library LINCS L1000 Chem Pert
Set type: genes differentially expressed after treatment with a drug or compound
Resource: https://clue.io/

Up-regulated or higher (99):
- AEBP1 (AE binding protein 1)
- ALDH9A1 (aldehyde dehydrogenase 9 family member A1)
- ARL4C (ARF like GTPase 4C)
- BCL6 (BCL6 transcription repressor)
- BDH2 (3-hydroxybutyrate dehydrogenase 2)
- BEX1 (brain expressed X-linked 1)
- BEX3 (brain expressed X-linked 3)
- C1R (complement C1r)
- C1RL (complement C1r subcomponent like)
- C1S (complement C1s)
- CADM1 (cell adhesion molecule 1)
- CASP1 (caspase 1)
- CCL2 (C-C motif chemokine ligand 2)
- CEBPD (CCAAT enhancer binding protein delta)
- CLEC2B (C-type lectin domain family 2 member B)
- CSRP1 (cysteine and glycine rich protein 1)
- CTSB (cathepsin B)
- CTSK (cathepsin K)
- CTSO (cathepsin O)
- CXADR (CXADR cell adhesion molecule)
- DDX60 (DExD/H-box helicase 60)
- DGLUCY (D-glutamate cyclase)
- ECM1 (extracellular matrix protein 1)
- EDNRB (endothelin receptor type B)
- EIF2AK2 (eukaryotic translation initiation factor 2 alpha kinase 2)
- ELOVL6 (ELOVL fatty acid elongase 6)
- FANCL (FA complementation group L)
- FCGBP (Fc gamma binding protein)
- FCGRT (Fc gamma receptor and transporter)
- GBP2 (guanylate binding protein 2)
- GCH1 (GTP cyclohydrolase 1)
- GLRX (glutaredoxin)
- GPM6B (glycoprotein M6B)
- GPNMB (glycoprotein nmb)
- GSAP (gamma-secretase activating protein)
- H4C3 (H4 clustered histone 3)
- HERC5 (HECT and RLD domain containing E3 ubiquitin protein ligase 5)
- HERC6 (HECT and RLD domain containing E3 ubiquitin protein ligase family member 6)
- IFI16 (interferon gamma inducible protein 16)
- IFI27 (interferon alpha inducible protein 27)
- IFI35 (interferon induced protein 35)
- IFI44 (interferon induced protein 44)
- IFI44L (interferon induced protein 44 like)
- IFI6 (interferon alpha inducible protein 6)
- IFIH1 (interferon induced with helicase C domain 1)
- IFIT1 (interferon induced protein with tetratricopeptide repeats 1)
- IFIT3 (interferon induced protein with tetratricopeptide repeats 3)
- IFITM1 (interferon induced transmembrane protein 1)
- INA (internexin neuronal intermediate filament protein alpha)
- ISG15 (ISG15 ubiquitin like modifier)
- KLF5 (KLF transcription factor 5)
- KRT13 (keratin 13)
- LGALS3BP (galectin 3 binding protein)
- LGALS4 (galectin 4)
- LOC100505650
- LY6E (lymphocyte antigen 6 family member E)
- MAP3K5 (mitogen-activated protein kinase kinase kinase 5)
- MTCL1 (microtubule crosslinking factor 1)
- MTSS1 (MTSS I-BAR domain containing 1)
- MX1 (MX dynamin like GTPase 1)
- MX2 (MX dynamin like GTPase 2)
- MYH10 (myosin heavy chain 10)
- MYH11 (myosin heavy chain 11)
- NPY1R (neuropeptide Y receptor Y1)
- NRCAM (neuronal cell adhesion molecule)
- OAS1 (2'-5'-oligoadenylate synthetase 1)
- OAS2 (2'-5'-oligoadenylate synthetase 2)
- OAS3 (2'-5'-oligoadenylate synthetase 3)
- OASL (2'-5'-oligoadenylate synthetase like)
- OLFM1 (olfactomedin 1)
- PAX8 (paired box 8)
- PBX1 (PBX homeobox 1)
- PLAAT4 (phospholipase A and acyltransferase 4)
- PLEKHM1 (pleckstrin homology and RUN domain containing M1)
- PLPP2 (phospholipid phosphatase 2)
- PLSCR1 (phospholipid scramblase 1)
- PRUNE2 (prune homolog 2 with BCH domain)
- PSMB8 (proteasome 20S subunit beta 8)
- PSMB9 (proteasome 20S subunit beta 9)
- PYCARD (PYD and CARD domain containing)
- RAB11FIP2 (RAB11 family interacting protein 2)
- RAB31 (RAB31, member RAS oncogene family)
- RIGI (RNA sensor RIG-I)
- RNF128 (ring finger protein 128)
- RSAD2 (radical S-adenosyl methionine domain containing 2)
- SECTM1 (secreted and transmembrane 1)
- SEL1L3 (SEL1L family member 3)
- SERPING1 (serpin family G member 1)
- SHFL (shiftless antiviral inhibitor of ribosomal frameshifting)
- SORBS1 (sorbin and SH3 domain containing 1)
- SP110 (SP110 nuclear body protein)
- STAT1 (signal transducer and activator of transcription 1)
- THEMIS2 (thymocyte selection associated family member 2)
- TNFSF10 (TNF superfamily member 10)
- TRIM22 (tripartite motif containing 22)
- TST (thiosulfate sulfurtransferase)
- TXNIP (thioredoxin interacting protein)
- UBE2L6 (ubiquitin conjugating enzyme E2 L6)
- XAF1 (XIAP associated factor 1)

Down-regulated or lower (78):
ADGRG1, AMIGO2, ANPEP, ARL4A, ASNS, BHLHE40, BIRC3, BPGM, CCR7, CLDN8, COL1A1, COL5A1, CRABP2, CRLF1, CYP1B1, CYTH1, DEFB1, DSE, DSP, DUSP10, EDN1, EGF, EGR1, ELN, ENC1,
ENPP2, EPHA3, EPHB2, F3, FLRT2, FOXD1, FSCN1, GADD45B, GDF15, GLIPR1, GNA15, GOLM1, GRB10, HES1, HLA-DRA, IER3, IGF1R, IGFBP3, IL7R, INHBA, KRT14, KRT81, LCN2, LCP1, LIF,
LIMA1, LOX, NQO1, PDGFA, PDGFC, PGK1, PITX1, PLAGL1, PLOD1, PLOD2, PRDX4, RIOX2, SEMA3C, SERPINE1, SMAD7, SMS, SNAI2, SST, STK17A, TCF4, TFRC, TGFB2, TGFBI, TIMP3, TPM1,
TPM4, TUBB2A, UCK2
